Gene list: AD-34-TG29_1uM
Species: Homo sapiens
Database: Harmonizome dataset NIBR DRUG-seq U2OS MoA Box Gene Expression Profiles
Description: Dose=1uM, 3-(Indol-3-yl)propionic acid, beta-Amyloid (Abeta) Protein Neurotoxicity Inhibitors;Free Radical Scavengers targeting APP (Novartis, 3744)
Link: https://pubchem.ncbi.nlm.nih.gov/compound/3744
Set type: drug perturbation
Association: gene-drug perturbation associations by differential expression of gene following drug perturbation
Measurement: gene expression by RNA-seq

Increased expression (46):
- NPC2 (NPC intracellular cholesterol transporter 2)
- GSN (gelsolin)
- SLC12A7 (solute carrier family 12 member 7)
- CXCL14 (C-X-C motif chemokine ligand 14)
- PMEPA1 (prostate transmembrane protein, androgen induced 1)
- RPL10A (ribosomal protein L10a)
- THOC6 (THO complex subunit 6)
- MAGED2 (MAGE family member D2)
- NDUFS2 (NADH:ubiquinone oxidoreductase core subunit S2)
- FXYD6-FXYD2 (FXYD6-FXYD2 readthrough)
- PPDPF (pancreatic progenitor cell differentiation and proliferation factor)
- FKBP1A (FKBP prolyl isomerase 1A)
- SOX4 (SRY-box transcription factor 4)
- PDLIM4 (PDZ and LIM domain 4)
- CIRBP (cold inducible RNA binding protein)
- BUB1B (BUB1 mitotic checkpoint serine/threonine kinase B)
- MAPK12 (mitogen-activated protein kinase 12)
- SNRPA (small nuclear ribonucleoprotein polypeptide A)
- NOP53 (NOP53 ribosome biogenesis factor)
- SUPT5H (SPT5 homolog, DSIF elongation factor subunit)
- ARHGEF39 (Rho guanine nucleotide exchange factor 39)
- SAFB (scaffold attachment factor B)
- NAB1 (NGFI-A binding protein 1)
- IGFBP5 (insulin like growth factor binding protein 5)
- FOXF2 (forkhead box F2)
- STAT2 (signal transducer and activator of transcription 2)
- PEF1 (penta-EF-hand domain containing 1)
- DDX41 (DEAD-box helicase 41)
- ENC1 (ectodermal-neural cortex 1)
- LCMT1 (leucine carboxyl methyltransferase 1)
- SH3PXD2A (SH3 and PX domains 2A)
- RPS16 (ribosomal protein S16)
- RNASEH2A (ribonuclease H2 subunit A)
- DNAI1 (dynein axonemal intermediate chain 1)
- SFTPA2 (surfactant protein A2)
- SSBP3 (single stranded DNA binding protein 3)
- TLR6 (toll like receptor 6)
- PRCC (proline rich mitotic checkpoint control factor)
- UNC5D (unc-5 netrin receptor D)
- C12orf57 (chromosome 12 open reading frame 57)
- IP6K2 (inositol hexakisphosphate kinase 2)
- HBP1 (HMG-box transcription factor 1)
- FHOD1 (formin homology 2 domain containing 1)
- ZNF19 (zinc finger protein 19)
- ZC3H11A (zinc finger CCCH-type containing 11A)
- CHD1 (chromodomain helicase DNA binding protein 1)

Decreased expression (683):
CTNNAL1, TCF15, SNAPC1, AHCY, TMEM11, MALSU1, PVR, ATF4, TUBB6, RPUSD4, OGDHL, CLIC1, MRPS25, VTA1, TXNL4A, TMEM50A, PEX14, MRPL43, MED30, PDCD5, AEBP1, SLC39A3, MCFD2, DEF8, MRPL21,
ELOC, JPT1, BOLA3, FUBP1, FRMD6, SELENOW, HEBP2, PIGH, NCBP2AS2, ZW10, C12orf75, KLF16, SSR3, COL8A1, TNNT2, S100A4, MRPS34, PEA15, HAUS2, TMEM170A, TOMM5, ZNHIT2, NDUFAF8, CLN6, MRPL32,
SNRPC, NR2F2, GRPEL1, DNAJC25-GNG10, NPPB, TXNRD2, PTP4A2, TMEM123, EIF3I, UBR7, FDPS, JPT2, S100A10, KDSR, CRYBG2, PFDN1, TRNP1, COX17, PLS3, NME1-NME2, COPRS, AP1M2, PPRC1, NUDT22, DNTTIP1,
NDUFA1, MAZ, CAVIN1, TMEM200C, BLMH, LCAT, PSMC2, EEF1B2, NHP2, CTSC, HAX1, DOK7, CAV1, ABT1, CRLF3, LAYN, TRPT1, SDHB, TUBB2B, LMNB1, HSD17B8, CDC123, SMIM13, STK24, VTI1B,
ANKRD52, CHML, MRPL35, SLC2A1, WWC1, TMA7, ARHGEF18, QSOX2, YDJC, NQO1, TMED3, MOB3B, BOLA2B, NOP56, PLEKHO1, RHNO1, TRMU, CAPN15, PHLDB2, TARDBP, HOXA11, LFNG, GBE1, TGM1, LTAP1,
PTPRF, FARSB, FZR1, KISS1, NBPF1, NOP16, KRT80, DUSP12, PFN2, TRIM8, DXO, PRKAR1B, IP6K1, GNPTG, SMDT1, NOP2, SNRNP27, NSD1, GINS1, PPP1R14C, CENPX, TMEM60, SFXN3, C6orf120, PWP2,
GLG1, MRPS17, DCLRE1B, ARHGAP23, C12orf43, DRAP1, SEC24C, YBX3, RHBDF2, TFDP1, CCZ1B, GINS3, MPC2, RPL19, PIP4P1, PDLIM2, BIN1, FLNC, PPP3CB, AURKAIP1, HDDC2, ITGBL1, PHF19, RPAP2, RPL4,
XTBD1, SLC25A44, FGF13, DESI2, CDV3, SCO1, SMIM3, GNG5, AHSA1, CARHSP1, MAN1A1, GPHRA, ALKBH4, TXNRD1, SP8, TPR, FOXD1, AJUBA, MCUR1, PET117, PRRC2A, B4GALT2, TBC1D10B, COX5A, FANCA,
KCTD5, KBTBD2, KMT5A, ALKBH6, PLD2, PAICS, PRRC1, XRCC3, PTDSS1, NFKBIB, U2SURP, PICALM, TRIM14, SH3D19, MKRN1, RANGAP1, IL18, REEP3, GP6, URM1, PCYOX1, UBE2K, EPN1, ELP2, PDSS1,
ZNF335, DNAJC19, REEP4, CBL, RBM42, PDXDC1, VPS37A, SRRM5, VEGFA, BCCIP, SLC71A2, DUSP3, HSPA8, TUBE1, TRIM68, TMEM14B, XAGE1A, GPX1, EXT1, C1QL1, CPA4, TRAP1, EIF4EBP1, TTL, MT1E,
ITM2C, SELENOI, DSEL, ZWINT, GSTT2, TPD52L2, PSMC5, RAB27A, SNX5, COX6A1, GABARAPL1, MAP3K7CL, KMT2B, TXN2, LSM10, HMBOX1, ALYREF, ZNF704, ZDHHC5, PPIL1, PLIN4, AGPAT1, SMIM10L1, NHSL2, EEF1A1,
ST6GALNAC5, PNN, DGKQ, PROCR, TAF3, TMEM70, NR2F6, SELENOH, MRPS22, LBHD1, CCT3, SYNGR2, BRAT1, SLC35E1, ING5, PRR5L, CENPU, MYO5B, MYPOP, VPS36, DPAGT1, SEPTIN10, SLC50A1, FAM168B, RPL29,
LEPROT, SAC3D1, SDC4, NCS1, TIMM13, RAB32, KAT2A, NPM3, HNRNPA2B1, MPDU1, UQCC3, MSH2, MRPL45, RPL22L1, MRPL4, FMC1-LUC7L2, SMAD5, NXT1, MRPL57, UNC93B1, ACSF3, NUDT19, TMEM120B, DOHH, POP5,
NIPAL3, PISD, GPR162, NLRC5, LPGAT1, NAXE, SERP1, FKBP9, ARFGAP1, TBKBP1, LSM8, HSPA13, NICN1, VGLL2, PPIF, NXPE3, ATP5ME, PNO1, NOAZFP, NBEAL1, UPF3A, PNPLA2, BLOC1S1, KLHL23, ARL2BP,
OAT, SLC25A21, PSMC3, POLE3, MAT2A, SEC11C, ATG5, RANBP1, ASPH, UBE2D3, PGP, TUBA3C, CCDC14, VAV2, FAM20B, JSRP1, WNK1, LRRC59, ANTKMT, ZNF789, KRT34, NUTF2, ARPC2, ALDH18A1, COMMD3,
FTL, ANKRD11, PRDX4, NME4, TBL2, MAP3K7, REXO4, THSD8, DNAAF3, PHRF1, RIMS4, TRIB3, ZBTB25, SYNJ2BP-COX16, KIFC2, ZNF414, MAGEA12, CEP89, CS, GCLM, XIAP, NOL7, CCDC120, SAP30L, G6PC3,
DDX27, SYNJ2, TMEM184C, C8orf76, IL17RA, MRPL14, MAPK8IP3, KCTD2, CCDC174, RPS19BP1, NFE2L1, MIOS, DDX39A, DYNLT3, CDPF1, CHORDC1, ZNF593, TNIP1, MPV17L2, ATXN3, RAB28, SFXN1, MRPL12, NDUFB9, CD320,
CUTA, LYPD1, YKT6, NIF3L1, INSIG2, SMUG1, DTYMK, PEBP1, RBBP7, RIC8B, RRP8, MCRIP2, TNIP2, DHCR7, HNRNPF, MRPL55, PRELID1, PCLO, MZT2B, DOK5, METTL4, TPRG1L, STYX, FJX1, NDST2,
LIF, POLR1E, YBX1, DNAJB11, ALG2, RNF216, NAP1L4, C11orf96, SIMC1, SAP30, TENT4A, TAGLN2, PTK2, NSUN2, VLDLR, TBC1D23, SPATS2L, TCEA1, LIN54, OAZ1, HEG1, CD276, NELFB, AMOTL2, ACAP3,
SLTM, TMEM158, HMGB1, ZNF691, SPANXB1, CDC25B, ARMH3, NDUFA6, GNL1, DDX39B, RPS6KA4, TRAF3, NCAPG2, UTP15, CCDC3, PKN2, IL31RA, ZNF234, RSL1D1, COA4, ATG4D, VIM, POLL, PLCG1, C19orf47,
ST20-MTHFS, CDH4, EBNA1BP2, SYT12, HMX2, FCMR, DOCK7, HNRNPH3, SMAD4, LARP1, REXO2, PLXNA1, AIDA, MRPL53, APBA2, POLR2D, TM9SF1, NME1, RPL13A, BUD23, PGRMC1, MED13, PLK2, COPB2, PTPMT1,
SNRPF, FANCG, TPT1, TRA2B, DHX16, SNX22, PDCD2, TYMS, ARFGEF2, ATP5MC2, TTC23, FASTKD3, PSMD1, MRE11, PLAUR, TYRO3, SYMPK, TSR2, USP6NL, PRMT5, GUK1, RAB29, RPL31, ZNF3, NRGN,
DYNLT1, RNGTT, LRWD1, UBE2M, TSPO, DDIAS, RABEPK, USF2, NCK2, ZNF695, DGKH, STAT1, TUBA1C, FKBP10, ZFAND3, METTL26, CHPT1, RAB15, PPP1R14B, TUT1, CCDC12, CHEK1, DCUN1D2, CLTCL1, TMED7,
PNPLA4, TRIP13, MRPS9, CLPTM1L, ZNF260, KIAA0930, PABPC4, GPX8, PFKFB4, PRKACB, KEAP1, TRIM6-TRIM34, FBXO31, KCNMA1, ZNF121, VEGFC, MAPRE1, SLC27A1, THRB, EIF4E3, CCNI, SRF, DCTN6, ADRM1, RECQL4,
NIPA1, ATG101, CAMKK2, CACYBP, ISOC2, MAGEA4, MGME1, NDUFB4, CUL5, CYB5A, TRIM26, UNKL, SLC7A6OS, SLC1A5, TMA16, FBRSL1, NGLY1, ARL16, TIMMDC1, RNF7, CCDC85B, TRIP4, EDARADD, SLC25A39, HRAS,
AVPI1, ZNF689, TPM4, ATF3, MTIF2, PTEN, MRPL46, CHLSN, SLF2, ASAH2, CSNK2B, SLC25A10, DDX46, UPP1, SND1, BCL2L2, CTDNEP1, COMT, RNASE1, TXNDC11, CACNB1, TMEM177, ATIC, CDK16, SLC41A1,
SCRIB, LYSMD2, TMED9, ZXDB, SEMA4F, PPP6C, SOAT2, ZNF226, SNRPD3, INPPL1, ARFGEF3, DNAJC14, CNOT12, SURF2, RPL17-C18orf32, NDUFAB1, MFAP5, TNFRSF12A, ILDR2, LAMB3, MRTO4, CITED2, GTF2H2, DNAAF2, DHRS7,
SHISA9, DERL1, STARD13, SLC39A1, PCBD1, FAT1, PRDM15, AXIN1
